# LJP005 MDAMB231 24H-mitoxantrone-0.37

Organism: Homo sapiens
Source: Enrichr library LINCS L1000 Chem Pert
Set type: genes differentially expressed after treatment with a drug or compound
Resource: https://clue.io/

Up-regulated or higher (52):
- THBS2 (thrombospondin 2)
- KCNS3 (potassium voltage-gated channel modifier subfamily S member 3)
- KLK11 (kallikrein related peptidase 11)
- TNFSF10 (TNF superfamily member 10)
- SOD2 (superoxide dismutase 2)
- KRT6A (keratin 6A)
- GTPBP8 (GTP binding protein 8)
- MBD4 (methyl-CpG binding domain 4, DNA glycosylase)
- DLX2 (distal-less homeobox 2)
- GATA3 (GATA binding protein 3)
- TXNIP (thioredoxin interacting protein)
- KRT14 (keratin 14)
- KRT17 (keratin 17)
- COL3A1 (collagen type III alpha 1 chain)
- MMP1 (matrix metallopeptidase 1)
- BHLHE41 (basic helix-loop-helix family member e41)
- LSR (lipolysis stimulated lipoprotein receptor)
- YBX3 (Y-box binding protein 3)
- NAT1 (N-acetyltransferase 1)
- ESR1 (estrogen receptor 1)
- TCF4 (transcription factor 4)
- ASPN (asporin)
- ARID5B (AT-rich interaction domain 5B)
- ASS1 (argininosuccinate synthase 1)
- KRT6B (keratin 6B)
- HEXIM1 (HEXIM P-TEFb complex subunit 1)
- MCOLN1 (mucolipin TRP cation channel 1)
- FOXO4 (forkhead box O4)
- EFNA1 (ephrin A1)
- ID4 (inhibitor of DNA binding 4)
- MSX1 (msh homeobox 1)
- S100A13 (S100 calcium binding protein A13)
- ATF5 (activating transcription factor 5)
- S100A8 (S100 calcium binding protein A8)
- IGL (immunoglobulin lambda locus)
- RGS16 (regulator of G protein signaling 16)
- PDGFRA (platelet derived growth factor receptor alpha)
- SRSF7 (serine and arginine rich splicing factor 7)
- SAT1 (spermidine/spermine N1-acetyltransferase 1)
- TMEM45A (transmembrane protein 45A)
- LGR5 (leucine rich repeat containing G protein-coupled receptor 5)
- DSP (desmoplakin)
- RECQL (RecQ like helicase)
- BTG2 (BTG anti-proliferation factor 2)
- SPRR1B (small proline rich protein 1B)
- BCL11A (BCL11 transcription factor A)
- COL1A1 (collagen type I alpha 1 chain)
- TFAP2A (transcription factor AP-2 alpha)
- PERP (p53 apoptosis effector related to PMP22)
- SLC38A2 (solute carrier family 38 member 2)
- KRT5 (keratin 5)
- COL5A2 (collagen type V alpha 2 chain)

Down-regulated or lower (23):
NME4, FAM171A1, S100A10, TESC, CDC42EP3, JAK1, ZMIZ1, LAMB1, COMMD10, SMYD2, RGS1, RASA1, ANXA3, MDFIC, CENPF, TIMM9, DDIT4, SLC4A1, TSPAN4, PDLIM5, LPP, NEBL, PRKCA
